SJ-172550
Homo sapiens, Enrichr library LINCS L1000 Chem Pert Consensus Sigs

Set type: genes differentially expressed after treatment with a drug or compound
Resource: https://maayanlab.cloud/sigcom-lincs/#/Download

Up-regulated or higher (247):
ABHD2, ACE2, ACLY, ADGRE5, AHNAK, AKAP12, ALCAM, ALDH1A1, ALDH3A1, AMACR, AMD1, AMMECR1, ANXA1, AOC1, APOLD1, AQP3, ARHGAP22, ARHGDIB, ARID5B, ASXL2, AUTS2, AXL, BASP1, BICC1, BMP2,
C2CD2, CAPN2, CAST, CAV1, CAV2, CAVIN1, CCND1, CCND3, CD59, CD9, CDC42, CDC42SE1, CDH6, CDK2AP1, CHRM3, COG7, COL6A3, CORO1C, CPPED1, CRK, CRYAB, CRYBG1, CS, CSGALNACT1, CTSC,
CXCL5, DCBLD2, DEGS1, DHRS9, DIO2, DNM1L, DUSP3, E2F2, EFHD2, EFNB2, EIF5A, ELK3, EMP2, ENG, FABP5, FAM13A, FAR2, FCER1A, FCN1, FERMT1, FGF13, FIS1, FLNA, FLOT2, FYB1,
FZD7, GATAD2A, GJA1, GLIPR1, GLTP, GNB2, GPC4, GPRC5A, GTPBP8, GZMK, HEATR1, HIP1, HMGA2, HMGB1, HMGCS2, HNRNPD, HOXC6, HS3ST3A1, HSPA8, IFRD2, IL18, IL6ST, IL7R, INSR, IPO13,
IRAK1, ITGA6, ITGA8, JADE1, KANK1, KCNJ16, KHDRBS3, KIF1C, KIF5B, KLF5, KLF6, KLK2, KPNA4, KRAS, KRT6A, LEPROT, LILRA2, LPP, LTBP2, LTBR, MAB21L2, MALL, MAP4K4, MAP7, MAP7D1,
MAZ, MET, MFHAS1, MICAL1, MICALL1, MMP1, MMP3, MSN, MYH9, NAA15, NACC2, NF2, NFIB, NIP7, NKG7, NKX3-1, NME4, NOL12, NPY, NR2F2, NUCKS1, PCBP2, PDLIM2, PDLIM4, PDZK1IP1,
PEBP1, PI3, PIGR, PIP, PLBD1, PLCB3, PLEKHJ1, PLN, POLDIP2, PON2, PPL, PRR16, PRR7, PRUNE2, PTGES, PTK2, PTX3, PXN, R3HDM2, RAB11FIP2, RAB14, RAB31, RAB5C, RAP2A, RARRES1,
RBM47, RBMS1, RDX, RIN2, RNF167, RPS6KA1, RRAD, RRM2, S100A10, S100A11, S100A12, S100A4, S100A8, S100A9, SAMHD1, SCGB1A1, SCO2, SDC4, SERPINB2, SFPQ, SLC12A2, SLC26A2, SLC27A2, SLC4A4, SLCO4C1,
SMAD3, SMAGP, SORBS3, SPTBN1, SRSF10, STC1, SUV39H1, SVIL, SYNCRIP, SYNJ2BP, TACC2, TAF9B, TAGLN2, TARP, TCN1, TFPI, TGFA, TGM2, TIMM22, TM4SF1, TM9SF3, TMPRSS2, TNC, TNFRSF12A, TNFSF10,
TNNC1, TNS3, TRIB2, TRIM8, TRIOBP, TSC22D2, TSPAN8, TSPYL5, TUBB2A, TUBB4B, TUBB6, UBE2G2, USP13, VCL, WSB2, YAP1, ZBTB16, ZBTB38, ZC3H4, ZC3HAV1, ZFP36L2, ZYX

Down-regulated or lower (241):
SQSTM1, NRBF2, STC2, ARMCX2, BST2, RABGGTB, ABCG1, AGT, SLC19A2, CCNG2, HAL, DUSP11, DCT, SEL1L, DCN, ADIPOR2, ECM1, TTC3, RRBP1, SLC3A2, BHLHE40, COPB1, PMP22, ALDH1A2, AP3M2,
SMARCA1, POSTN, ASPN, THBS2, SLC2A10, COMP, OLFML3, TMEM41B, ARNT2, GSDMB, ORM1, ISYNA1, ESR1, SLC7A5, ATF3, CHI3L1, PRAME, VEGFA, NR4A2, MANF, HOXD1, EIF2S2, ITM2A, HOOK2, HMGCR,
PLCXD1, INSIG1, MTHFD2, HAMP, GNPDA1, LGALS3BP, TLE1, MAP1LC3B, FZD10, PANK3, DNAJB1, CD200, PHGDH, MXRA5, PEG3, MOCOS, CPE, ARHGEF2, IFRD1, CD40, PDE8A, GFPT1, PROM1, HSPA6, COL16A1,
DSP, GTPBP2, AMBP, PEG10, TUFT1, TFF3, ST18, TFAP2A, IER3, NIT1, GMPR, SFRP4, DNAJB9, EPCAM, RAB29, GDF15, SNX5, TRIB3, HMOX1, HERPUD1, PCP4, ZNF195, WIPI1, GSTM3, SIK1,
PARP2, MN1, ALB, HGD, TOB1, TSPYL2, GPR137B, ZBTB5, FOS, RPS4Y1, BANP, FGG, BTG3, FGB, ARHGEF40, VTCN1, DDIT3, FTH1, RAD9A, GTF2B, FOXO4, GPM6B, LUM, GREB1, MMP11,
AZGP1, CBS, HBB, VPS72, IDH1, TSC22D3, TPD52, SEC24D, SEC16A, PDGFRL, PPFIBP2, GADD45A, SCGB2A1, DUSP2, IGSF3, COL10A1, HSPA5, NUPR1, LHFPL2, TGIF1, CD99, SUSD4, SLC7A11, APOH, SERPINA5,
ATF4, COL15A1, PLA2G4A, PPP1R3C, DDIT4, ACVR1, HSP90B1, HSPA13, SCGB2A2, HSD17B2, TPP1, GATM, MSX1, CRELD2, BCHE, SERPINA3, GCH1, PDIA4, GABRP, WDR19, ASNS, KRT15, CTSK, MXI1, BTBD3,
FEZ1, TMPRSS3, ANO1, PRSS21, HYOU1, GOT1, ABCB6, SELENBP1, CEBPB, COL11A1, DHRS2, AMIGO2, SGCE, ACKR3, CXCL10, COL3A1, MLPH, ENPP1, JCHAIN, GRHPR, KDM3A, LARP6, COL5A2, DNAJA3, ADGRG6,
TRPS1, NFIL3, SMYD3, SAMSN1, RNMT, BEX4, SDF2L1, SRGN, CHAC1, CTH, GAS1, RBCK1, TUBB2B, CCNB1IP1, XBP1, DYRK3, MKKS, SCUBE2, IFI27, FKBP1B, SCGB1D2, SHMT2, IGFBP2, NFE2L2, PCK2,
SLC39A6, CRABP2, ASS1, DNAJC12, ACTA2, TIPARP, PSAT1, FNBP1L, CDKN1A, XPOT, CALR, APOB, SST, EFHD1, INHBE, IER5
